# haloperidol-5241

Organism: Homo sapiens
Source: Harmonizome dataset CMAP Signatures of Differentially Expressed Genes for Small Molecules
Set type: small molecule perturbation
Association: gene-small molecule associations by differential expression of gene following small molecule perturbation
Measurement: gene expression by microarray

Increased expression (98):
SKP2, MVD, RALGDS, SH3BP2, BHLHE40, CAVIN1, IFI6, KLF13, BMP8B, ASPH, WWOX, RARA, GK3, IRF4, CDK2, DICER1, STK3, SMCHD1, TUBA4B, CLEC11A, CDON, MSMB, PAWR, NOL10, ISG20,
SFI1, SYN2, NGDN, DST, CCL11, IFI27, SLC24A1, PLA2G10, ARTN, SRPK2, FBLN1, TNFRSF11A, TLK1, HCFC1, SAFB, ZCCHC4, FAM120C, B9D2, ADAM22, TCP11L1, RAB6A, SEMA3F, AAMDC, OMG, AQP3,
DNAJB12, CXCR4, PXN, CRYBB2P1, DESI2, PARD6B, BMP5, CCL27, PRKCI, GPER1, NEU3, PCNX1, SLC16A4, PATJ, MEF2D, CYP2C9, COMT, ARC, GM2A, AP1S1, APBB2, TRIM29, ZNF862, CHRNB1, SLC6A6,
DGCR2, SORT1, FRMD4B, RALGPS1, KITLG, ATF7IP, PLAAT4, HTR1F, BAX, SCN10A, S100A8, MET, DSC3, LAMP1, ZNF442, CTBP2, SLC7A2, BST2, ZBTB7A, SOCS6, NMT1, GLYR1, SUGP1

Decreased expression (96):
- A4GALT (alpha 1,4-galactosyltransferase (P1PK blood group))
- AGBL5 (AGBL carboxypeptidase 5)
- ALS2CL (ALS2 C-terminal like)
- APBB3 (amyloid beta precursor protein binding family B member 3)
- ARHGEF5 (Rho guanine nucleotide exchange factor 5)
- ARID3B (AT-rich interaction domain 3B)
- AUTS2 (activator of transcription and developmental regulator AUTS2)
- BLNK (B cell linker)
- BRINP2 (BMP/retinoic acid inducible neural specific 2)
- C1orf105 (chromosome 1 open reading frame 105)
- C8ORF60
- CA11 (carbonic anhydrase 11 (inactive))
- CCDC68 (coiled-coil domain containing 68)
- CES3 (carboxylesterase 3)
- CGA (glycoprotein hormones, alpha polypeptide)
- CHPF (chondroitin polymerizing factor)
- CIAO3 (cytosolic iron-sulfur assembly component 3)
- CLCF1 (cardiotrophin like cytokine factor 1)
- CLSPN (claspin)
- COX6A2 (cytochrome c oxidase subunit 6A2)
- CPTP (ceramide-1-phosphate transfer protein)
- CRLF1 (cytokine receptor like factor 1)
- CUZD1 (CUB and zona pellucida like domains 1)
- CXADR (CXADR cell adhesion molecule)
- CYP17A1 (cytochrome P450 family 17 subfamily A member 1)
- DENND1A (DENN domain containing 1A)
- DET1 (DET1 partner of COP1 E3 ubiquitin ligase)
- DVL1 (dishevelled segment polarity protein 1)
- DYSF (dysferlin)
- ERN2 (endoplasmic reticulum to nucleus signaling 2)
- EXD3 (exonuclease 3'-5' domain containing 3)
- FAM131A (family with sequence similarity 131 member A)
- FAM204A (family with sequence similarity 204 member A)
- FLT4 (fms related receptor tyrosine kinase 4)
- FMOD (fibromodulin)
- FSD1 (fibronectin type III and SPRY domain containing 1)
- GEMIN8 (gem nuclear organelle associated protein 8)
- GNG4 (G protein subunit gamma 4)
- GPX2 (glutathione peroxidase 2)
- GRB7 (growth factor receptor bound protein 7)
- H4C4 (H4 clustered histone 4)
- HDAC5 (histone deacetylase 5)
- HYI (hydroxypyruvate isomerase (putative))
- IL17RB (interleukin 17 receptor B)
- IL1RAPL2 (interleukin 1 receptor accessory protein like 2)
- IL4R (interleukin 4 receptor)
- IRF2BP1 (interferon regulatory factor 2 binding protein 1)
- IRF7 (interferon regulatory factor 7)
- ITGA3 (integrin subunit alpha 3)
- KCNF1 (potassium voltage-gated channel modifier subfamily F member 1)
- KDM5C (lysine demethylase 5C)
- LRFN3 (leucine rich repeat and fibronectin type III domain containing 3)
- MICAL1 (microtubule associated monooxygenase, calponin and LIM domain containing 1)
- MICOS10P1 (MICOS10 pseudogene 1)
- MITF (melanocyte inducing transcription factor)
- MUTYH (mutY DNA glycosylase)
- MYO1F (myosin IF)
- NAA80 (N-alpha-acetyltransferase 80, NatH catalytic subunit)
- NISCH (nischarin)
- NOL12 (nucleolar protein 12)
- OR2F1 (olfactory receptor family 2 subfamily F member 1)
- PACS1 (phosphofurin acidic cluster sorting protein 1)
- PAIP2B (poly(A) binding protein interacting protein 2B)
- PDE6B (phosphodiesterase 6B)
- PIGL (phosphatidylinositol glycan anchor biosynthesis class L)
- PIGZ (phosphatidylinositol glycan anchor biosynthesis class Z (Gwada blood group))
- PNPLA6 (patatin like domain 6, lysophospholipase)
- PPP1R9A (protein phosphatase 1 regulatory subunit 9A)
- PPP2R3B (protein phosphatase 2 regulatory subunit B''beta)
- PRR14L (proline rich 14 like)
- QPCT (glutaminyl-peptide cyclotransferase)
- RAB3D (RAB3D, member RAS oncogene family)
- RASSF8 (Ras association domain family member 8)
- RGS20 (regulator of G protein signaling 20)
- RHOG (ras homolog family member G)
- RTL10 (retrotransposon Gag like 10)
- SCN1B (sodium voltage-gated channel beta subunit 1)
- SCUBE2 (signal peptide, CUB domain and EGF like domain containing 2)
- SENP7 (SUMO specific peptidase 7)
- SHARPIN (SHANK associated RH domain interactor)
- SLC47A1 (solute carrier family 47 member 1)
- SLC8B1 (solute carrier family 8 member B1)
- SLC9A1 (solute carrier family 9 member A1)
- SNAI2 (snail family transcriptional repressor 2)
- STAG3 (STAG3 cohesin complex component)
- STAG3L1 (STAG3 cohesin complex component like 1 (pseudogene))
- TCHH (trichohyalin)
- TDRKH (tudor and KH domain containing)
- TEP1 (telomerase associated protein 1)
- TIMM22 (translocase of inner mitochondrial membrane 22)
- TMEM45A (transmembrane protein 45A)
- TNFSF13 (TNF superfamily member 13)
- VASH2 (vasohibin 2)
- ZBTB22 (zinc finger and BTB domain containing 22)
- ZMAT5 (zinc finger matrin-type 5)
- ZNF219 (zinc finger protein 219)
